Organism: Homo sapiens
Source: CM4AI KOLF21J CRISPRi Gene Perturbation Atlas, Harmonizome

Up-regulated genes (290):
ABRA, ACOT12, ADAMTS13, ADGRE1, ADGRL4, AGBL3, AIMP2, ALLC, AMH, AMN, ANXA2R, AP1M2, AP4M1, APLN, ARL6IP4, ARR3, ASB18, ATP13A4, ATP1B1, BAHCC1, BCL2L15, BCO1, BDP1, BRI3, BST1,
BTBD16, C10orf105, C11orf16, C17orf78, C19orf38, C1orf105, C1QTNF1, C1QTNF8, C6orf58, CACNA1I, CACNA2D2, CAPS, CARD18, CASP5, CATSPERT, CCN3, CCNI, CDH17, CDKN2A, CEBPG, CELA2A, CENPA, CFAP119, CFAP141, CFAP61,
CFAP99, CFHR4, CIB2, CIMAP1D, CIMIP4, CINP, CLEC6A, COMMD5, COX8C, CPHXL, CRMP1, CRYBA1, CSTL1, CTNNAL1, CTXN2, CXCL2, CYLC1, CYP26B1, CYP2E1, CYP4F12, DEFB134, DHH, DIO1, DLK1, DNAJB7,
DNAJC22, DUSP15, EBF3, EBI3, EFNB2, EIF3E, EPB42, EPS8L1, EXOSC3, FADS3, FAM131C, FAM90A1, FCN3, FRMD1, FXR2, GC, GGCT, GLA, GLYATL3, GOLGA6B, GOLGA8R, GOLGA8T, GPAT2, GPR62, GPR83,
GPR88, GPRC5D, GPX5, GRAP2, GRAPL, GSTA1, GUCY1A1, GUCY2F, H2AC1, HDAC2, HLA-DQA1, HSD11B1, HYAL2, HYPK, IL31RA, IL32, INHBB, INSM1, IRF5, ISL1, ITGA10, KCNC2, KCNS1, KCNT1, KIAA1210,
KIF26A, KLHL20, KLHL34, KRT18, LBHD1, LCN12, LDHC, LETMD1, LINGO3, LOC124902436, LOC124904542, LRRC10B, LRRC70, LRRN4CL, LY86, LY96, MAP3K7CL, MAP3K8, MCHR1, MDGA1, MINAR2, MISP, MMP21, MNX1, MORC1,
MRC1, MROH5, MRPL52, MUC16, MUC17, MYEOV, MYL3, MYO16, MYZAP, NAPSA, NDE1, NDNF, NEK11, NEUROD1, NKPD1, NOB1, OLIG1, OR10A6, OR52K2, OR5H6, ORC6, OTC, OXA1L, PAX6, PCDHA1,
PDK3, PEBP1, PGAM4, PHF20L1, PHF24, PI16, PILRA, PKNOX2, PKP1, PLAC1, PNLDC1, PNLIPRP1, PNMA6F, POLR1E, POLR3C, PPAN, PPT2, PRB2, PRDM7, PRMT1, PRPF31, PRR20G, PRRT1B, PSMA5, RAB11A,
RAB39A, RAD23B, RAD51AP2, RGS21, RNF113B, RNF17, RNF224, RPL7, RS1, RTL5, SAMD5, SBSN, SCIMP, SEL1L2, SGPP1, SH2D1B, SH3TC2, SLC16A8, SLC22A8, SLC30A4, SLC51B, SLC5A11, SLC5A9, SMAGP, SNRPF,
SNTN, SNX1, SOFU1, SPATS1, SPDYE9, SPEGNB, SPHK1, SPINK14, SPMIP10, SRP19, SRSF3, ST18, STAP1, SUN3, TAS1R1, TAS2R43, TBX10, TCERG1, TECR, TEX12, TEX52, TGM1, THSD8, THTPA, TIAM2,
TICAM1, TIE1, TM4SF20, TMEM215, TMEM61, TMEM88, TMPRSS11A, TNC, TNFAIP3, TNFRSF6B, TNR, TOMM70, TPTE, TRIM45, TRIM77, TRPA1, TSGA10IP, TSPAN8, TUB, TUSC2, TWF2, TXNDC8, TYR, UNC45B, UNKL,
VCX3B, VKORC1, VPS35, VSTM2A, VTCN1, WAS, WFDC1, WNT16, ZC3H12D, ZFP57, ZNF3, ZNF396, ZNF565, ZNF652, ZNF723

Silenced gene: H3C7
